# trichostatin A-2208

Organism: Homo sapiens
Source: Harmonizome dataset CMAP Signatures of Differentially Expressed Genes for Small Molecules
Set type: small molecule perturbation
Association: gene-small molecule associations by differential expression of gene following small molecule perturbation
Measurement: gene expression by microarray

Increased expression (100):
- FAS (Fas cell surface death receptor)
- MARCKS (myristoylated alanine rich protein kinase C substrate)
- DSC3 (desmocollin 3)
- PLCL1 (phospholipase C like 1 (inactive))
- HSF2BP (heat shock transcription factor 2 binding protein)
- IGFBP2 (insulin like growth factor binding protein 2)
- PFN2 (profilin 2)
- PLS1 (plastin 1)
- CKB (creatine kinase B)
- DSE (dermatan sulfate epimerase)
- TIMM8A (translocase of inner mitochondrial membrane 8A)
- MLLT3 (MLLT3 super elongation complex subunit)
- NRP1 (neuropilin 1)
- TCN1 (transcobalamin 1)
- KIF5C (kinesin family member 5C)
- OLFML2A (olfactomedin like 2A)
- F11R (F11 receptor)
- RIMS3 (regulating synaptic membrane exocytosis 3)
- CREB3L1 (cAMP responsive element binding protein 3 like 1)
- DKFZP434C153
- PLEKHA5 (pleckstrin homology domain containing A5)
- DHRS9 (dehydrogenase/reductase 9)
- ATP8A1 (ATPase phospholipid transporting 8A1)
- MLF1 (myeloid leukemia factor 1)
- ETV1 (ETS variant transcription factor 1)
- TUFT1 (tuftelin 1)
- TNNT1 (troponin T1, slow skeletal type)
- PAPSS2 (3'-phosphoadenosine 5'-phosphosulfate synthase 2)
- TPD52L1 (TPD52 like 1)
- MYO1B (myosin IB)
- TTC38 (tetratricopeptide repeat domain 38)
- ECI2 (enoyl-CoA delta isomerase 2)
- ARMC9 (armadillo repeat containing 9)
- TUBB2A (tubulin beta 2A class IIa)
- HSPA2 (heat shock protein family A (Hsp70) member 2)
- STON1 (stonin 1)
- KIF5A (kinesin family member 5A)
- CD59 (CD59 molecule (CD59 blood group))
- DOCK6 (dedicator of cytokinesis 6)
- CDR2L (cerebellar degeneration related protein 2 like)
- INHBA (inhibin subunit beta A)
- PLSCR3 (phospholipid scramblase 3)
- TPM1 (tropomyosin 1)
- PAX5 (paired box 5)
- TRIM9 (tripartite motif containing 9)
- HNF1B (HNF1 homeobox B)
- TSPAN13 (tetraspanin 13)
- TNIK (TRAF2 and NCK interacting kinase)
- ID3 (inhibitor of DNA binding 3)
- ARG2 (arginase 2)
- LOC730101 (uncharacterized LOC730101)
- ST3GAL5 (ST3 beta-galactoside alpha-2,3-sialyltransferase 5)
- DNAJC6 (DnaJ heat shock protein family (Hsp40) member C6)
- APBB2 (amyloid beta precursor protein binding family B member 2)
- DNPH1 (2'-deoxynucleoside 5'-phosphate N-hydrolase 1)
- TP53I11 (tumor protein p53 inducible protein 11)
- POGLUT2 (protein O-glucosyltransferase 2)
- CYFIP2 (cytoplasmic FMR1 interacting protein 2)
- EFNB2 (ephrin B2)
- BIK (BCL2 interacting killer)
- FZD4 (frizzled class receptor 4)
- LAD1 (ladinin 1)
- NOTCH4 (notch receptor 4)
- BORCS6 (BLOC-1 related complex subunit 6)
- IMPG2 (interphotoreceptor matrix proteoglycan 2)
- MAL (mal, T cell differentiation protein (MAL blood group))
- DSP (desmoplakin)
- NCAM1 (neural cell adhesion molecule 1)
- FGF9 (fibroblast growth factor 9)
- PCNX2 (pecanex 2)
- PDE4DIP (phosphodiesterase 4D interacting protein)
- TEX15 (testis expressed 15, meiosis and synapsis associated)
- GIPC1 (GIPC PDZ domain containing family member 1)
- STAT4 (signal transducer and activator of transcription 4)
- MVP (major vault protein)
- EPAS1 (endothelial PAS domain protein 1)
- POU4F1 (POU class 4 homeobox 1)
- KLC2 (kinesin light chain 2)
- CNTN5 (contactin 5)
- CTSV (cathepsin V)
- ABCG1 (ATP binding cassette subfamily G member 1)
- ATP13A2 (ATPase cation transporting 13A2)
- CFAP410 (cilia and flagella associated protein 410)
- SLAMF7 (SLAM family member 7)
- MTUS1 (microtubule associated scaffold protein 1)
- PMP22 (peripheral myelin protein 22)
- SPTLC2 (serine palmitoyltransferase long chain base subunit 2)
- TMT1A (thiol methyltransferase 1A)
- ADGRL2 (adhesion G protein-coupled receptor L2)
- IGF2BP2 (insulin like growth factor 2 mRNA binding protein 2)
- RASAL2 (RAS protein activator like 2)
- PDGFRL (platelet derived growth factor receptor like)
- MPZL1 (myelin protein zero like 1)
- ITGB1 (integrin subunit beta 1)
- DOCK4 (dedicator of cytokinesis 4)
- DAB2 (DAB adaptor protein 2)
- NPY6RP (neuropeptide Y receptor Y6, pseudogene)
- AMIGO2 (adhesion molecule with Ig like domain 2)
- PALLD (palladin, cytoskeletal associated protein)
- FBP1 (fructose-bisphosphatase 1)

Decreased expression (100):
ME3 TAF15 EPX JADE1 GTPBP6 ABCC6 CNTN1 AVEN LLPH CHST7 SH2D4A OR1D2 USP36 RSAD1 TYW2 IL1RAPL2 ADGRE3 TTC27 RTL10 NIPAL2 ARSB ASGR2 USP19 EEF2KMT RNASEL
IFRD2 SYNC FAAP100 CCDC85C NDE1 AIPL1 SULT1B1 CENPO SP1 NTF3 HERC6 MS4A6A CD320 TSPYL2 HS1BP3 LRRK1 RIPK1 B9D2 C14orf93 CCDC9 JMJD4 METTL8 CEMIP2 NUDT15 TERT
ADI1 OPRPN KDM8 PTPRS CNMD ZCWPW1 NR3C2 TBKBP1 C11orf68 MMRN2 OMG CPSF7 NT5M IRF8 TSC22D4 FRMD1 TKFC ASAP1-IT1 RNASE3 KPTN MUC3A ZBTB38 NCS1 RCL1 RABL6
DGKG TPM3 IDI2-AS1 KCNA3 ACTR8 BAHCC1 IL12RB1 RWDD3 DOK3 CORT H4C6 LIMS2 BGLAP NFKBIB SLC2A8 DCPS RCC1L NFKBIL1 RGS19 PPDPF KCNMB2 DOC2A RNH1 KCNK5 TMEM212
